CPC014 VCAP 6H-hy-10518-10.0
Homo sapiens, Enrichr library LINCS L1000 Chem Pert

Set type: genes differentially expressed after treatment with a drug or compound
Resource: https://clue.io/

Up-regulated or higher (79):
ADD3 AGER AHCYL2 AKAP17A ALOX5AP APMAP ARHGAP19 ARHGAP28 ATP5MJ BAHCC1 BLTP1 C11orf71 CACNA1D CACNG5 CAMK2B CASQ2 CCDC59 CCND2 CDC14B CHD8 CIZ1 CLCNKB CLTA CNOT7 CTAG2
DKK3 DLEC1 ENPP1 EPS8L2 FAM234B FGA GLO1 GTF2E2 HLA-DRA HTR2C HTR3A HTR5A ICA1 ID3 ID4 IDH3A IER3IP1 IL16 IL1R1 IL22RA1 ITPR1 KLHL20 KLK13 KNG1 LLPH
LOX LRP3 MFNG MIS18A MTCL1 NPAS2 NPM1 NPR2 NPY NR2E3 NR3C1 P2RY14 P2RY2 PARD3 PPAN PRCP PTPRC PTPRF PVR QKI RBCK1 TAF4 TAF6 TCF12 TMEM106C
TMEM230 WSB1 ZNF10 ZNF148

Down-regulated or lower (85):
CYP4A11 RFX5 PSMD2 HFE CLEC4M LYRM1 PAK6 COL9A2 BABAM2 HGFAC CLP1 MNAT1 DMAC2L CROCC CREBL2 TSR3 EML3 ICAM1 HLA-DMA PVRIG CHD9 LSM14A ATP5MG HESX1 FBXO11
CHIC2 MPC2 PARP1 NREP SCP2 GPR161 KLF9 CDC25B CD84 ADAM23 RHOV HRH4 ZNF586 ARHGAP44 ANO2 HRK EED HADHB CENPM FBXL6 LINC01565 CDV3 EGFR CASP10 KLHL21
BSPRY JMJD6 TIMP2 APRT CALM1 BMP7 PTPN6 NNT SHB DFFA PSME2 PLEKHM1 ABCF1 SGCB PLXNA1 ALDH4A1 FOXG1 BRCA2 GOLGA2 ATG9A ASAP3 BLOC1S1 GAP43 RAB15 METRN
BLNK CASP3 HROB CREB3L1 HEG1 EHBP1 RPL39L JADE2 CRK EEF1D
